# SPATA4

Organism: Homo sapiens
Source: Harmonizome dataset LINCS L1000 CMAP CRISPR Knockout Consensus Signatures
Set type: gene perturbation
Association: gene-gene associations by differential expression of gene A following perturbation of gene B
Measurement: gene expression by L1000 assay

spermatogenesis associated 4.  (NCBI Entrez Gene Database, 132851)

Increased expression (249):
CASP10, PRUNE2, OLFM4, SCUBE2, LCN2, LGR5, USP7, DEGS1, NEFH, SIDT2, GREM1, DACH1, CLGN, JCHAIN, HERC5, IRS2, MMP3, ZBTB20, ABCA8, GMPR, CRISPLD2, SLC7A5, UBR4, EPHB2, FKBP9,
RNF144A, FADS1, PTP4A2, SCGB1D2, C1R, SORBS1, IFI6, LEFTY1, CDC20, TSPAN8, TPSAB1, PDGFRA, MBD1, DNAJC12, AEBP1, FASN, NID2, SMTN, EMP3, BIN1, AKR7A2, NNMT, PARP12, STK10, FBLN5,
TAPBP, SCG5, PAN2, MDK, RAPSN, LTBP2, PDZRN3, CTSK, ACADVL, PLN, TFF1, TMEM158, PUF60, PDGFRL, AGTR1, PTP4A3, KIAA0930, KANK2, AHNAK2, CSGALNACT1, PRKCA, ICAM2, MICAL2, DES, GARS1,
REG3A, TFF3, CDH17, PACSIN2, PIEZO1, PDZK1IP1, GUSB, HSPA2, KDM5D, TSPAN15, CCNF, MFAP2, PRAME, FOXM1, COL14A1, TGFB1I1, CFB, SRGN, ITM2C, SLC26A3, PLEKHA5, NVL, IGF1, INTS1, COL9A2,
ADO, PFKL, SLC25A11, BCHE, TGFBI, SORBS3, CYBA, PIGT, DCN, TNFRSF25, TARP, ANK2, DGKZ, TRAF5, WARS1, QKI, LGALS1, STAB1, TPD52L2, USP48, ACSM3, MAN1C1, MICALL2, RPS4Y1, CXCL14,
GALC, PDLIM5, AKAP12, SERPINB6, QPRT, PLXNC1, RCAN1, MOK, PON2, NCOR2, SCGB2A2, IRF7, PBLD, NUCB1, TADA2A, HEPH, KLHL21, DPYSL2, IFNAR2, ABCC4, GPRC5B, MAP7, BRCA1, AOC1, MLPH,
WT1, TXLNA, CD320, PYGB, LPAR1, GAS6, ISG15, MFAP3L, KLF11, EPYC, JMJD6, POMZP3, LAMA5, REG1A, WFS1, NBL1, IFI35, RAB8A, EMILIN1, TECR, EIF3B, FAM111A, MAD1L1, CXCL3, HMGCS1,
COMP, COL6A2, TCIM, PLA2G2A, ECM2, RPS6KC1, DNMT3A, FLNC, ERBB2, TCIRG1, PCP4, SORD, AGR2, FRZB, ITPR3, FABP1, LDLRAD4, MFHAS1, VPS13C, LEF1, PNKP, MPRIP, TSPYL5, COL16A1, EEF1A2,
DPEP1, DVL1, LONP1, SLC44A4, LSM5, TEAD4, EFNB2, NMU, GRIA2, CFP, CROCCP2, JAM3, SACS, TSPAN4, TRIM14, CRY1, ENTPD6, TNFRSF1B, LTBP4, SYNE1, RET, CSTF2T, GOLGA8H, MMP1, FGL2,
LGALS3BP, MYO1F, TAX1BP3, VCAM1, ARHGAP1, PNPLA6, RAP1GAP2, SLC38A10, UGT2B17, ATP2A3, TRPA1, PLEC, BIRC3, REEP1, DENND5A, CLIP2, ZCCHC24, NR2F6, ATP6V0A1, COLGALT1, ECPAS, PRR5, SAMSN1, ELOVL6

Decreased expression (250):
GAPDH, RGCC, TACSTD2, SPRR3, EXOC5, HACD3, CRABP2, CD59, DKK1, EMP1, YIPF5, MPZL2, ANXA1, GLUL, NMD3, GNA13, KRT7, GABRP, TRAM1, TGFBR2, SRSF1, GTF2I, PRNP, BEX1, SCAMP1,
KRT13, ASPH, SELENOT, SDC2, ATP6V1C1, NPM1, KRT15, SELENOP, CRK, KRT5, RAB1A, FABP5, GNAS, LMAN1, EML4, PEG10, SLC6A14, CITED2, KLF6, KRT19, EIF4G1, KCTD20, COMMD10, CHMP5, ATG5,
B3GNT2, TAF9B, TSPAN6, ELL2, CA2, EFHD1, DAZAP2, TMOD3, CSTA, GDE1, HSPD1, NCK1, ITGA6, S100A2, CXADR, BCAT1, TMEM230, CCL14, RSL24D1, MCL1, EPAS1, DCBLD2, ANXA3, LEPROT, CSRP3,
AZIN1, RBMS1, PERP, SCARB2, MGP, FDX1, BTG3, RPL35A, NNT, ABHD17B, CD200, ASAP1, HNMT, EIF2S3, ZNF277, PMAIP1, MRPL18, MARCHF7, ID2, CYP4B1, CD164, SPRR1B, AREG, FOLR1, CTTN,
UBE2H, KRT17, RBM3, TFDP1, CAPRIN1, SNAPC3, SERPINB2, RPRD1A, CHMP1B, CDH3, MRPL13, RDX, POLR2K, VAMP8, ME2, AP1S1, CANX, DLG1, AGPS, LYRM2, CYP1A1, SFTPC, TMEM243, TM4SF1, MED6,
HEBP2, CCNC, RHOA, IFT57, MOB4, ANXA2P2, MAPK14, HIPK3, KRT23, ADAM10, GLUD2, CSTB, GABPB1, EZR, GSTA1, TANK, HSPE1, SDHD, MAP3K2, RPL35, RAB25, SPTSSA, TNFSF10, TPM4, RAB3GAP2,
NUDT21, MCC, HSP90AA1, GSN, MAGOH, FGG, NFYA, MYO1B, RPL14, GNAI3, RNF14, CLDND1, MET, DNAJB9, RPS6KA3, C11orf58, FOXC1, ARHGDIB, TFPI, SCGB1A1, KPNA4, SLC39A9, ADM, ATAD2, UBR5,
RBBP4, FZD6, DLAT, DSG3, CLIP1, GABPA, MRPS28, CSNK1A1, PCLAF, SLC2A3, RPL26, SERPINB5, MED28, CAV2, BPIFA1, PITX1, RCN2, TAGLN2, PRKCH, CYB5R4, S100A9, YAF2, RPS5, ENSA, ACTB,
AKR1B10, DSTN, LMO2, PPL, GLRX3, S100A8, MARCHF5, MAT2B, LAMTOR3, FOXG1, MYL12B, ID3, RNFT1, BCL6, SH3GLB1, SNTB1, GPR87, ITGA2, DEFB1, SERPINB8, ATG12, PEA15, RIDA, ATP5F1C, EIF5,
POSTN, NDUFV2, ENPP2, REEP5, SMAD5, CCNG1, RHCG, ZNF665, ZNF281, DUSP11, RBX1, GTF2A2, ACP1, IL6ST, SLPI, LYPLA1, TMEM126B, PAX5, GNS, S100A10, STATH, MRPL42, SYT17, SPRR1A, TMEM50B

Link: https://ncbi.nlm.nih.gov/gene/132851
